BRD-K42918627_GSK-2126458_A549_24_h_3.33_um
Homo sapiens, Harmonizome dataset LINCS L1000 CMAP Signatures of Differentially Expressed Genes for Small Molecules

Set type: small molecule perturbation
Association: gene-small molecule associations by differential expression of gene following small molecule perturbation
Measurement: gene expression by L1000 assay

Increased expression (158):
1060P11.3, ABCC3, ABCG1, ADCY1, AHNAK, AMDHD2, ANXA4, APOD, ARL6IP5, ASAH1, ATP8A1, ATP9A, BCAS1, BNIP3L, BTG1, CAMK2N1, CAMLG, CBLB, CCDC92, CCNG1, CCNG2, CCNI, CCPG1, CD44, CD55,
CDKN1C, CIRBP, CRIP1, CSNK2A2, CTSA, CTSD, DNAJB2, DOCK9, DSP, DUSP4, DUSP5, DUSP6, EIF4B, ENPP2, EPS8, ETHE1, F13A1, FAM50A, FAXDC2, FOLR1, FOSB, FOXN3, FOXO4, GAB2, GABARAPL1,
GALC, GLS, GLUL, GOLGA8H, GPR137B, GPX4, GRN, GSN, H2AC25, HBP1, HLA-E, HSD17B11, HTATIP2, IDS, IGBP1, IGF1R, IRS2, JADE2, KCNK1, KCNN4, KDM5B, KLF5, KLF6, KLF7, KLF9,
KLHL24, KRT7, KYNU, LAMA3, LAMC2, LAMP2, LETMD1, LGALS3, LHFPL2, LOX, LPIN1, LXN, LY75, MAFF, MAP2K5, MET, MGLL, MINDY1, MTMR11, MTSS1, MXI1, NCK1, NCOR2, NOP53, NPC1,
NPC2, NR4A2, OPTN, P2RX4, PAPSS2, PDK4, PIK3IP1, PINK1, PLAAT3, PLEKHA5, PLPP2, PNRC1, POLD4, POLR1D, PRAF2, PSAP, PTEN, PYGB, QPCT, R3HDM2, RAB9A, RALGDS, RARRES1, RELB, RETREG2,
RHOF, RIOK3, RPL28, RPL36, RPS11, RRAGD, RSRP1, SAT1, SERPINE1, SFXN3, SH3YL1, SIRT1, SLC25A6, SNHG32, SOX4, SPOCK1, SRRM2, ST6GALNAC2, STX1A, TFPI, TIPARP, TPBG, TPCN1, TPP1, TRIB2,
TSC22D3, TSPAN1, TSPAN31, UBXN1, VDAC1, WDR45, ZNF185, ZNF277

Decreased expression (186):
CENPN, LRRC59, AURKA, MCM4, TSPAN13, ODC1, KPNA2, TACC3, ZWINT, DHCR24, KIF4A, FANCI, RAD54B, LTF, VRK1, BUB1B, USP1, SDC2, ASF1B, DHFR, CSE1L, TSPAN8, CDKN3, MFAP4, POLA2,
GINS4, DLGAP5, LSM4, WDR77, FANCG, STRA13, MCM5, RRM2, CCND1, CDK2, MCM7, S100A8, NUDT1, HSD17B6, CCL2, HELLS, MCM10, RAD51AP1, HSPA1A, CDCA3, GINS2, HSPA14, MCM2, UBE2C, IDI1,
CXCL9, CKS1B, KIF18B, CDC25A, ORC6, LMNB1, RPA3, BRCA1, GMNN, CDC45, RAD54L, CYB5A, MAD2L1, SORD, POLR3K, CSRP2, POLE3, RAD51, TYMS, ITM2A, POLD2, EXO1, MYCBP, SNRPA1, BLNK,
CENPU, RFC4, BIRC5, SPAG5, NDC80, GINS1, PDIA4, H2AX, CHAF1A, KIF11, E2F8, ASPM, CEP55, LIG1, CDC7, DTL, FGFR4, GTSE1, HAT1, EZH2, POLQ, SPC25, KIF14, NEK2, SERPINA3,
SKP2, CXCL14, DHRS2, CCND3, MTF2, SIVA1, BUB1, SUV39H1, NCAPH, SMC2, RAD51C, AURKB, TK1, GGH, PRC1, DDX39A, MCM6, PHGDH, CCNA2, TIMELESS, TPX2, GBP1, ATAD2, ECT2, LPL,
BCHE, CDC20, RFC2, MCM3, MEIS2, YKT6, NCAPG2, TMPO, POLE2, MCAM, PDSS1, MELK, FEN1, DNAJC9, CPB2, GCLM, PRIM1, ESR1, CDC6, PCNA, WDHD1, LEF1, DSCC1, OIP5, IFRD2,
SDF2L1, TMSB15A, RANBP1, HMGCS1, RFC3, TRIP13, PARP2, PBK, RNASEH2A, PTGDS, MYBL2, CDK1, SHCBP1, HJURP, KRT19, LSM5, LBR, CXCL10, TMEM97, ALB, GINS3, KIF20A, ARHGAP29, NCAPG, IGL,
NUP107, DONSON, CSTA, TUBG1, NUSAP1, PCLAF, PLK4, ID1, PCP4, CALR, CHEK2
